Gene list: BRD-K30632436_CTB_MCF7_24_h_3.33_um
Species: Homo sapiens
Database: Harmonizome dataset LINCS L1000 CMAP Signatures of Differentially Expressed Genes for Small Molecules
Set type: small molecule perturbation
Association: gene-small molecule associations by differential expression of gene following small molecule perturbation
Measurement: gene expression by L1000 assay

Increased expression (64):
- 1060P11.3
- ABHD4 (abhydrolase domain containing 4, N-acyl phospholipase B)
- ADM (adrenomedullin)
- AKR1B10 (aldo-keto reductase family 1 member B10)
- AKR1C1 (aldo-keto reductase family 1 member C1)
- AKR1C2 (aldo-keto reductase family 1 member C2)
- AKR1C3 (aldo-keto reductase family 1 member C3)
- AQP3 (aquaporin 3 (Gill blood group))
- CEACAM6 (CEA cell adhesion molecule 6)
- CLC (Charcot-Leyden crystal galectin)
- CLIC3 (CLIC family member 3)
- CLU (clusterin)
- CRELD2 (CRELD disulfide isomerase 2)
- CSTA (cystatin A)
- CXCL14 (C-X-C motif chemokine ligand 14)
- DDIT4 (DNA damage inducible transcript 4)
- DKK1 (dickkopf Wnt signaling pathway inhibitor 1)
- DUSP2 (dual specificity phosphatase 2)
- DUSP6 (dual specificity phosphatase 6)
- GABRP (gamma-aminobutyric acid type A receptor subunit pi)
- GATM (glycine amidinotransferase)
- GNG11 (G protein subunit gamma 11)
- GPX2 (glutathione peroxidase 2)
- HMOX1 (heme oxygenase 1)
- HSPB8 (heat shock protein family B (small) member 8)
- ID1 (inhibitor of DNA binding 1)
- IGKC (immunoglobulin kappa constant)
- IGL (immunoglobulin lambda locus)
- IL32 (interleukin 32)
- KRT14 (keratin 14)
- KRT19 (keratin 19)
- KRT5 (keratin 5)
- KRT6B (keratin 6B)
- KYNU (kynureninase)
- LY6E (lymphocyte antigen 6 family member E)
- MAGEA3 (MAGE family member A3)
- MAGEA6 (MAGE family member A6)
- MEGF9 (multiple EGF like domains 9)
- NQO1 (NAD(P)H quinone dehydrogenase 1)
- PERP (p53 apoptosis effector related to PMP22)
- PGD (phosphogluconate dehydrogenase)
- PI3 (peptidase inhibitor 3)
- PKIA (cAMP-dependent protein kinase inhibitor alpha)
- PLBD1 (phospholipase B domain containing 1)
- RASA1 (RAS p21 protein activator 1)
- S100A12 (S100 calcium binding protein A12)
- S100A9 (S100 calcium binding protein A9)
- S100P (S100 calcium binding protein P)
- SERPINB2 (serpin family B member 2)
- SGK1 (serum/glucocorticoid regulated kinase 1)
- SLC3A1 (solute carrier family 3 member 1)
- SLC7A5 (solute carrier family 7 member 5)
- SLPI (secretory leukocyte peptidase inhibitor)
- SMAGP (small cell adhesion glycoprotein)
- TCN1 (transcobalamin 1)
- TFPI2 (tissue factor pathway inhibitor 2)
- TIPARP (TCDD inducible poly(ADP-ribose) polymerase)
- TM4SF1 (transmembrane 4 L six family member 1)
- TRIM2 (tripartite motif containing 2)
- TSKU (tsukushi, small leucine rich proteoglycan)
- VDAC1 (voltage dependent anion channel 1)
- VEGFA (vascular endothelial growth factor A)
- VNN1 (vanin 1)
- ZFAND5 (zinc finger AN1-type containing 5)

Decreased expression (39):
- TF (transferrin)
- HAT1 (histone acetyltransferase 1)
- COL4A5 (collagen type IV alpha 5 chain)
- AGR2 (anterior gradient 2, protein disulphide isomerase family member)
- COL15A1 (collagen type XV alpha 1 chain)
- NPTX2 (neuronal pentraxin 2)
- BCHE (butyrylcholinesterase)
- SPINT2 (serine peptidase inhibitor, Kunitz type 2)
- BPHL (biphenyl hydrolase like)
- DDX3Y (DEAD-box helicase 3 Y-linked)
- WSB2 (WD repeat and SOCS box containing 2)
- ACKR3 (atypical chemokine receptor 3)
- CASP10 (caspase 10)
- CRYBG1 (crystallin beta-gamma domain containing 1)
- TUBB2A (tubulin beta 2A class IIa)
- CCNE2 (cyclin E2)
- GPM6B (glycoprotein M6B)
- CCND2 (cyclin D2)
- ZNF589 (zinc finger protein 589)
- TFF1 (trefoil factor 1)
- GOLM1 (golgi membrane protein 1)
- CRABP1 (cellular retinoic acid binding protein 1)
- ASRGL1 (asparaginase and isoaspartyl peptidase 1)
- ARHGAP29 (Rho GTPase activating protein 29)
- ACAT2 (acetyl-CoA acetyltransferase 2)
- FGF13 (fibroblast growth factor 13)
- SST (somatostatin)
- A2M (alpha-2-macroglobulin)
- SOSTDC1 (sclerostin domain containing 1)
- COL5A2 (collagen type V alpha 2 chain)
- SLC27A3 (solute carrier family 27 member 3)
- PLAU (plasminogen activator, urokinase)
- RPS4Y1 (ribosomal protein S4 Y-linked 1)
- ADAMDEC1 (ADAM like decysin 1)
- PEG3 (paternally expressed 3)
- TMSB15A (thymosin beta 15A)
- GADD45B (growth arrest and DNA damage inducible beta)
- FXYD6 (FXYD domain containing ion transport regulator 6)
- IL1R1 (interleukin 1 receptor type 1)
